GPR84 knockdown 96h HT29
Homo sapiens, Enrichr library L1000 Kinase and GPCR Perturbations

Set type: genes differentially expressed after knockdown, knockout, mutation or overexpression of the named gene
Resource: https://clue.io/

Up-regulated or higher (300):
PAK2, FGF22, SIGLEC7, LHX1, OR10H2, CD3E, NDUFAF4, XRCC2, CHN2, KPNA6, ANKH, NDST3, ASL, PRKCE, ETAA1, USP32, HSPBAP1, LOC100507164, CIAO1, ADI1, ZGPAT, BICC1, HNRNPM, EFNA2, ZNF430,
ADAM22, PNPLA4, SCAMP1, PRMT5, MRPS12, ZNF132, ITIH4, ERBB3, UBFD1, FGF9, RPH3A, FANCF, RXRG, CHMP6, FGF20, DOP1A, SOX4, SPIN1, DGUOK, PCCB, APEX2, OR11A1, NME1, BBOF1, ZMYM2,
TASP1, SERPINB10, EMILIN2, COL4A1, APP, ATN1, HTR2C, EFCAB6, ETS1, CDKAL1, MC5R, SCUBE3, B2M, DDX28, FSCN2, FKBP14, DIRAS2, HERC2P3, TRIM46, FARP1, RAF1, ZNF8, POLM, CD40LG, DCBLD2,
KIR2DS4, WNT7A, BLTP1, LGMN, PRCC, SLC35A5, NCOA2, NR2C2, ZZZ3, TKT, MCOLN1, ATP5PF, ALDH1A3, UBR2, IRAK4, F2RL2, PI4K2A, COG2, LRRC3, HOXA3, H4C8, PRMT2, MMP24, MBD5, LOC100506935,
NEUROD2, NDST1, DLX4, GABRA6, PNPLA3, TF, GPR20, ZNF391, TRABD, SNRPN, DHX16, MED18, LIPA, DUSP1, NUDT7, LATS1, LAMA3, ZNF280A, HPX, HCG4, CLPX, CSNK1G3, KCNK2, KIF3A, WDR33,
HDAC2, PHF3, BFSP2, PLSCR1, SCAND2P, MTNR1A, DSTN, KRT34, PRPF39, CEP41, TMEM183A, NAT9, PAF1, SPATA31F2P, RPS23, SDHD, GDNF, CCR10, FAM168B, KLHL12, ATXN8OS, BCAP29, MINK1, ELAC1, SPATA6L,
LOC257152, SOBP, IL10RB, NGF, KHDC4, MXRA8, IFI44L, PON1, LRP6, SLC1A7, RRP9, AVPR1A, PITPNB, NEO1, COQ6, DDX17, CMAHP, WRN, LRP2BP, GALR2, PRX, SLC19A4P, PKD1, QTGAL, GPR6,
C6orf62, TRPV2, CDHR5, TMEM14B, PPP1R9A, ARF1, CFLAR, CARS1, STXBP3, RALGDS, OAZ1, RALGAPA1, AKAP11, APOE, CLEC1B, RING1, TRHR, LOC441204, PNP, PGAP6, RAD54B, YKT6, CD9, PLCB1, ARNT,
FCF1, IDH3A, SECISBP2L, CREB5, TTC21B, RBM12B, HDAC9, BCOR, DDX50, H2BC15, SERPINE1, UTP6, RNF13, IL33R, F7, OR2S2, PARP4, SPRED2, SPN, LECT2, KCNJ15, MSL3, DUSP2, FASTKD2, SS18L2,
ATP5F1C, SLC2A9, MED17, EIF3M, ZIC1, SMARCA4, NUMA1, PQBP1, DRC3, MYLK3, H2AJ, MTAP, RPS6KA6, PPP1R17, MAS1, PCSK5, SLF2, OTUD7B, UCKL1, RPL4, SERPINB8, TOM1, ATP8A1, ATR, TBC1D5,
HLA-C, EMSY, ZSCAN18, OGFRL1, COX6A2, CHTOP, METTL25B, SOX2, PCDHGA1, SLC26A10P, ATP6V1D, RPGRIP1L, POU3F3, SPOCK2, DDX31, ADARB2, LOC100093698, C5orf22, NCF4, PLG, SNX4, TBX1, KIAA1661, ZNF143, DSTYK,
COLQ, MPIG6B, GNB5, BACH2, MID1IP1, TNFSF4, MBTD1, SPG11, PCDHGC3, BPNT2, ADIPOR1, PRELP, RBM3, RFX1, TAF12, RGS7, TGOLN2, ZNF638, RASSF2, INPP4A, PYGO1, PALS2, ARHGEF12, PSMD13, IBTK

Down-regulated or lower (300):
ZKSCAN3 KRT3 TMEM151B SCGN LDOC1 GNA11 PIWIL2 CLSTN3 PDHA2 ECHDC3 BTRC PNPO FOXD3 H3C12 GRIN2C LIMK1 NELL1 MED24 CDH20 ATF5 GLP2R SF3B3 FHL5 CLDN4 FBXO3
WIZ GCNT4 CACNG5 ZSCAN12 TOP3A DMAC2L CAMK1 SARDH CHCHD3 POM121L9P ACSL1 OR10H3 TTC9 ASF1B TNFRSF13B PRCP LHPP RANBP3 SOWAHC PSKH1 PEX6 TBC1D30 AOC3 DGKQ PARM1
PIK3C2B MIA2 RETN HAND2 RND1 WRNIP1 LOC441601 LBX1 TUBD1 GPR18 ETFB REV3L OR52A1 BMP6 PTGES FAM13B ADAMTS7 NSD1 UBQLN3 IFNA6 AKAP17A SPAG5 USP46 SSTR3 PLA2G5
DLX6 DFFB TUBG1 RPA2 NKX2-2 CDK19 RPL7A TWNK ALG6 ENDOU NPAS2 DPY19L1 ANKS1B NCKAP1 RNF32 DAGLA ATOSB G3BP2 RREB1 ITGAE COLEC10 ZSCAN32 INSRR FIG4 CRHR2
CNGB1 IL3RA REST TAOK2 ALS2CL MED27 NOP16 ACD BBS9 SNCB LYL1 FSTL3 PRDM16 ALX3 PCDH1 CHD7 KRT37 SEC14L1 GIN1 CETN1 LRRC14 EHMT2 CLCN1 VSX1 IL22
GPAA1 BZW2 ZC3H3 TMEM184B ALG3 NPFF FAM89B CDKL5 DENND2D OPRD1 TAF9 TPCN1 SYN1 SLC12A4 CLCC1 SCNN1G IGSF1 CACNA1S GPR153 CCDC9 HOXD9 UIMC1 METTL3 CYLD SEC62
HAUS7 ANK1 KEL AREL1 DNAJC13 BEX3 LINC00588 EIF1AY MMP25 H6PD H2AP ZMYND11 TP53BP2 ITPK1 PBX2 ATP8B3 PITX3 ELOVL5 H2BC13 SLC11A2 KIF5C PNRC1 ATXN2L PIP4K2C CNR2
CPNE7 EBNA1BP2 WRAP73 ALOX12B TLE1 RFX3 PTPRN KCNH1 PSMD9 WDR55 PTER GCC2 AGL RPL41 ZPR1P1 AIPL1 CCL24 ATF7IP CPNE6 KAZN RAX EPB41L1 SETDB1 PGK2 SLC75A1
HEBP1 IGF2BP2 DNAJC16 CHRNA4 WNT8B ASMT PUS7 RPAIN HEYL SORBS1 SPON1 GMEB2 SEC14L3 SCMH1 TSSK1B SIK2 CRYGB OR12D3 ZSCAN5A PALB2 NCOR2 MRPS2 KDM4D COL5A3 RPS21
NSL1 BAIAP3 FOXA2 GNAT1 SNRNP25 DDX23 PKLR SEMA4F MAPKAPK3 CDIPT IL33 HECW1 CRMP1 RBM17 UNC13A ZWINT RND3 RPL9 CYP26B1 RHBG HNF1A RECQL5 MAPK13 CXCR3 TNFRSF4
CPLX2 ACADL ADAM20 NUP93 STIM1 NCF1C IQSEC2 SCLY TMEM147 CACNA1H RNASET2 CACNA2D1 KRT35 TNS4 ADCY8 POGLUT1 TBC1D10B PARVB TONSL TRMT112 EIF1B DDAH1 CSN2 SLC19A3 SPACA1
PIK3R2 SH3BP1 ACSBG2 ZNF212 COPS3 FANCE TXLNA LIN7A TRAFD1 RMI1 KRTAP5-9 USO1 CNPY2 LCE2B PARP1 SEMA6B PRKAR1B MTERF1 CHGA AKAP1 METAP1 OR3A2 TMEM106C CLCN3 ZMPSTE24
